# CPC013 SKB 24H-hy-10161-10.0

Organism: Homo sapiens
Source: Enrichr library LINCS L1000 Chem Pert
Set type: genes differentially expressed after treatment with a drug or compound
Resource: https://clue.io/

Up-regulated or higher (13):
- CDS2 (CDP-diacylglycerol synthase 2)
- DPT (dermatopontin)
- DSG2 (desmoglein 2)
- EPS8 (EGFR pathway substrate 8, signaling adaptor)
- ITGB3 (integrin subunit beta 3)
- LOC100134713
- MYLK (myosin light chain kinase)
- NPAS1 (neuronal PAS domain protein 1)
- NPBWR2 (neuropeptides B and W receptor 2)
- PMP22 (peripheral myelin protein 22)
- PMPCA (peptidase, mitochondrial processing subunit alpha)
- PRRC2C (proline rich coiled-coil 2C)
- ST3GAL6 (ST3 beta-galactoside alpha-2,3-sialyltransferase 6)

Down-regulated or lower (17):
PGGT1B, CALHM2, GFAP, GNAQ, GABRQ, HDAC6, CACNB1, ECPAS, CABIN1, KIAA0319L, NR3C1, PIGF, FERMT2, C2, ATP2B3, ATG3, STMN1
